Gene list: CPC004 HA1E 6H-nocodazole-10.0
Species: Homo sapiens
Database: Enrichr library LINCS L1000 Chem Pert
Set type: genes differentially expressed after treatment with a drug or compound
Resource: https://clue.io/

Up-regulated or higher (83):
CLDN15 CCR9 ITGA2B BAHCC1 ACTL8 ATRAID UTP25 JPT2 ATXN10 SLC14A2 C2 CASP1 ETHE1 CNPY3 HNRNPAB TSKU APAF1 FBXO11 DCUN1D4 ZXDB SH3BP5 EIF4E2 ENOX2 EN2 GJA5
KIF14 CST8 REX1BD CHRNG DHRS7 CENPS ABCA5 PLS1 ADCYAP1 EIF2S2 ALG12 CXCR3 LSM14A NUP62 CETN2 KCTD5 ASMT APBA1 ITPR1 NABP1 IL15 CLN8 HLA-DMA LINC01565 BMP10
CTBP2 ATXN2L FAM174B PRPF18 IKBKB AIMP2 AKR1B1 ABCA6 NPFFR1 NEU2 TMEM63A ARIH1 BMP7 RBPMS C5 ZXDC CEP83 DDX11 IKBKE SFN EZH2 COL18A1 UMPS CSNK1G1 CHMP1B
MBTPS1 GGCX BBX RAP1GAP ARHGAP19 CA4 CNPY2 CYP51A1

Down-regulated or lower (62):
NR4A3, ACOX1, ABCC6, GPR37, HUS1, CACNA1I, MAN2B1, NR3C1, BABAM2, FAM120A, OXA1L, NPHP4, CTTN, NOC2L, HUNK, DKFZP434A062, KATNA1, SPAG7, EVL, PPP2R5B, ACSL5, APIP, MAPKAPK2, RECK, PTPRF,
EP300, COQ8A, IGHM, FBXO7, HSPH1, OGDH, DPY19L2P2, CALM1, TMEM267, KNOP1, DDX3X, ATP5MJ, AKTIP, COX7C, APOOL, TP53BP1, GTF2E2, ABR, EPM2A, DDX4, CAPNS1, PSEN2, CDK16, DNASE2, ANGEL2,
EML3, FOXM1, DNAH6, NUS1P3, CLEC16A, COMT, GPATCH8, CHRNA2, OR10J1, ZNF232, CRB1, AKT3
